Organism: Homo sapiens
Source: Enrichr library LINCS L1000 Chem Pert
Set type: genes differentially expressed after treatment with a drug or compound
Resource: https://clue.io/

Up-regulated or higher (63):
EIF1, ARL4C, ZNF329, NOTCH1, FTSJ1, ADAM20, BAX, BATF, INTS9, EP400, ECEL1, CALY, DSG2, CASQ2, CACNA1D, HTR5A, ABL1, C5, DHRS12, XK, CDKL3, CCDC92, CDK10, ARHGAP28, FAM20B,
MSH6, HSD17B12, DLGAP1, CBFA2T2, DLGAP4, BTF3P11, PIGF, NQO2, KDELR2, NUBP2, CYP2D6, REEP4, P2RY13, NAXD, GNA15, PROS1, NOLC1, ELAVL1, AKAP8L, CAT, CLPX, CFAP45, CD40, PCLAF, PPP1R12B,
CDC20, PTBP2, CLCN7, CYP2C9, ADAMTS13, KIAA0319, TRAPPC3, CNOT4, CA12, MOG, EHD1, CACYBP, NPEPL1

Down-regulated or lower (32):
ACO2, ACOT7, ADAMTS7, AK2, AMPD2, ARID5B, ASF1B, ATG3, ATG9A, ATP6V1E1, BBS4, CHML, CLEC16A, CLN5, COMT, DFFB, DNPH1, DUSP1, EGFR, FAM120A, GATA3, GPD2, GTF2E2, HADHA, HDGFL3,
IPO7, KCNQ2, MFNG, NALF2, PPIL2, SMYD3, XBP1

Gene list: CPC007 A549 6H-BRD-K18595892-10.0
